# homosalate-3879

Organism: Homo sapiens
Source: Harmonizome dataset CMAP Signatures of Differentially Expressed Genes for Small Molecules
Set type: small molecule perturbation
Association: gene-small molecule associations by differential expression of gene following small molecule perturbation
Measurement: gene expression by microarray

Increased expression (98):
A2M ADAM23 ALOX5 APC APOBEC3C ARL3 ARSD ART1 ATPAF2 ATXN7L1 BARX2 BAX BDNF BHLHE41 C11orf16 CADM3 CAMK4 CD248 CEND1 CEP41 CLIC2 COL4A6 CRTC1 DUSP4 DYNC1I1
EGR1 EMID1 EPX ERO1B FAM13A FBXO4 FNDC11 GSK3A GSTP1 GSTT4 GTF2A1 HERC3 HMOX1 IGLJ3 IRF8 ITIH5 JUN KCNJ14 KCNN2 KLF13 KLHL29 KSR1 L1CAM LBP LCMT2
LOXL3 LPCAT4 MAPK8IP3 MAX ME3 MED25 MSX2 NCF4 NCOR2 NECAB2 NFAT5 NUP188 OPRL1 PIP5K1A PITX1 PLPBP PML POFUT1 PPIA PPP2R5B PRDM2 PTPN1 RIOK3 RPS28 SETD1B
SKIL SLC17A7 SLC30A3 SLC7A8 SPTBN5 SSX3 SUGP1 SUN1 TBL1X TCP10L TENM4 TNKS2 TREM1 TRIM10 TRIO TRMT9B TRPC1 TTC22 UBE2B WFDC8 ZBTB6 ZFP64 ZNF695

Decreased expression (100):
- HIVEP3 (HIVEP zinc finger 3)
- RNF39 (ring finger protein 39)
- NPIPB15 (nuclear pore complex interacting protein family member B15)
- STIM1 (stromal interaction molecule 1)
- DAAM2 (dishevelled associated activator of morphogenesis 2)
- RGL1 (ral guanine nucleotide dissociation stimulator like 1)
- ANKRD40 (ankyrin repeat domain 40)
- ADTRP (androgen dependent TFPI regulating protein)
- CCDC121 (coiled-coil domain containing 121)
- CD3D (CD3 delta subunit of T-cell receptor complex)
- BFSP1 (beaded filament structural protein 1)
- MUC3B (mucin 3B, cell surface associated)
- YIF1B (Yip1 interacting factor homolog B, membrane trafficking protein)
- DSCAM (DS cell adhesion molecule)
- SLC12A8 (solute carrier family 12 member 8)
- SLC2A11 (solute carrier family 2 member 11)
- SERPINF1 (serpin family F member 1)
- ALS2CL (ALS2 C-terminal like)
- SGCG (sarcoglycan gamma)
- CAMK1 (calcium/calmodulin dependent protein kinase I)
- S100A2 (S100 calcium binding protein A2)
- MXD3 (MAX dimerization protein 3)
- MFGE8 (milk fat globule EGF and factor V/VIII domain containing)
- STX1A (syntaxin 1A)
- ZNF551 (zinc finger protein 551)
- FCHO1 (FCH and mu domain containing endocytic adaptor 1)
- GCNT2 (glucosaminyl (N-acetyl) transferase 2 (I blood group))
- AKR1B1 (aldo-keto reductase family 1 member B)
- IL22 (interleukin 22)
- WNT16 (Wnt family member 16)
- HOXC4 (homeobox C4)
- GPRC5D (G protein-coupled receptor class C group 5 member D)
- TCP10L3 (t-complex 10 like 3 (pseudogene))
- ZNF41 (zinc finger protein 41)
- MALL (mal, T cell differentiation protein like)
- TFF2 (trefoil factor 2)
- MRPL52 (mitochondrial ribosomal protein L52)
- PLEKHS1 (pleckstrin homology domain containing S1)
- KRT15 (keratin 15)
- KCNK12 (potassium two pore domain channel subfamily K member 12)
- SEMA7A (semaphorin 7A (JohnMiltonHagen blood group))
- PPT2 (palmitoyl-protein thioesterase 2)
- ENO3 (enolase 3)
- MAOB (monoamine oxidase B)
- KCNS1 (potassium voltage-gated channel modifier subfamily S member 1)
- FAM120C (family with sequence similarity 120 member C)
- RAB3IL1 (RAB3A interacting protein like 1)
- SOAT2 (sterol O-acyltransferase 2)
- NCALD (neurocalcin delta)
- RPL10L (ribosomal protein L10 like)
- CHRM3 (cholinergic receptor muscarinic 3)
- HSF4 (heat shock transcription factor 4)
- MEFV (MEFV innate immunity regulator, pyrin)
- KLK8 (kallikrein related peptidase 8)
- USP5 (ubiquitin specific peptidase 5)
- DHRS3 (dehydrogenase/reductase 3)
- TUBA3C (tubulin alpha 3c)
- LHX6 (LIM homeobox 6)
- USP20 (ubiquitin specific peptidase 20)
- EHMT1 (euchromatic histone lysine methyltransferase 1)
- SERPINE2 (serpin family E member 2)
- NOCT (nocturnin)
- UPK3B (uroplakin 3B)
- H2AC14 (H2A clustered histone 14)
- CDKL3 (cyclin dependent kinase like 3)
- CHRNA6 (cholinergic receptor nicotinic alpha 6 subunit)
- DNM1 (dynamin 1)
- PRODH (proline dehydrogenase 1)
- STARD3 (StAR related lipid transfer domain containing 3)
- PRSS53 (serine protease 53)
- DTX2 (deltex E3 ubiquitin ligase 2)
- POPDC3 (popeye domain cAMP effector 3)
- NKX3-2 (NK3 homeobox 2)
- CA5BP1 (carbonic anhydrase 5B pseudogene 1)
- PLCD1 (phospholipase C delta 1)
- POM121 (POM121 transmembrane nucleoporin)
- HSD17B1 (hydroxysteroid 17-beta dehydrogenase 1)
- FADS2 (fatty acid desaturase 2)
- ALOX12 (arachidonate 12-lipoxygenase, 12S type)
- RNF19A (ring finger protein 19A, RBR E3 ubiquitin protein ligase)
- LYL1 (LYL1 basic helix-loop-helix family member)
- DBF4B (DBF4B-CDC7 kinase regulatory subunit)
- GUCY1B2 (guanylate cyclase 1 soluble subunit beta 2 (pseudogene))
- GAMT (guanidinoacetate N-methyltransferase)
- PLEKHF1 (pleckstrin homology and FYVE domain containing 1)
- CDK6 (cyclin dependent kinase 6)
- HERC5 (HECT and RLD domain containing E3 ubiquitin protein ligase 5)
- SNAPC2 (small nuclear RNA activating complex polypeptide 2)
- GTPBP2 (GTP binding protein 2)
- PADI1 (peptidyl arginine deiminase 1)
- CHST10 (carbohydrate sulfotransferase 10)
- MMP2 (matrix metallopeptidase 2)
- SLC7A9 (solute carrier family 7 member 9)
- MRM1 (mitochondrial rRNA methyltransferase 1)
- C22orf46P (chromosome 22 open reading frame 46, pseudogene)
- CYP2B7P (cytochrome P450 family 2 subfamily B member 7, pseudogene)
- NPR3 (natriuretic peptide receptor 3)
- KCNK5 (potassium two pore domain channel subfamily K member 5)
- MAPK10 (mitogen-activated protein kinase 10)
- MMP17 (matrix metallopeptidase 17)
